Organism: Mus musculus
Source: Enrichr library HDSigDB Mouse 2021
Set type: gene signatures collected for Huntington's disease research
Resource: https://www.hdinhd.org/

Genes (263):
Abcb10 Abce1 Actn1 Acvr1 Ado Ago2 Ahctf1 Anapc16 Ankhd1 Ano10 Ap5s1 Apba3 Aqp11 Arfgap1 Arhgap12 Arhgap25 Arpc4 Asf1a Aspscr1 Asxl2 Atp13a1 Atp6v1g1 B4galt7 Bag6 Bcat2
Birc6 Bmi1 Bmyc Bnip3 Btg1 Btn2a2 C1qtnf6 Capn7 Casd1 Ccng1 Ccser2 Cd44 Cd47 Cd55 Cdc42se2 Cdk2ap2 Cdkn2aip Celf6 Cep135 Cep350 Ces4a Cggbp1 Cnih1 Coch Cog4
Cox15 Cpne1 Dcun1d1 Ddx3x Ddx3y Ddx41 Dek Dennd3 Denr Dnajb12 Dpm2 Dpp7 Dyrk1a Dyrk2 Eef1e1 Eif2ak3 Eif4a2 Eif6 Elf1 Elf4 Enoph1 Epc1 Ercc2 Ets1 Exoc3
Fam13b Fam174c Fam193b Fam89b Fbxl6 Fig4 Flad1 Foxj3 Foxp1 Galk2 Galt Gatad2b Gba2 Gmcl1 Gna13 Gpr137 Gripap1 Gtpbp2 Hectd3 Hgh1 Idh3g Ifrd1 Il6st Impdh1 Ints6
Jmjd1c Kat6b Klf12 Klf9 Lclat1 Lef1 Leprotl1 Lmbrd1 Lonrf3 Lrrc28 Lrsam1 Lsm5 Ltbp4 Lztr1 Map4 Mapk6 Marchf2 Marchf7 Mark2 Mat2b Mbd6 Mcub Med25 Mettl18 Mff
Miip Mrpl13 Mrpl32 Mrpl42 Msh6 Mvb12b Myef2l Naa16 Nap1l1 Nbr1 Ncbp2 Nck2 Ndfip1 Nek1 Nin Nol7 Nop58 Nt5e Nudt16 Nufip2 Otud4 Oxr1 P3h1 Paip2 Pak2
Papola Papolb Pcbd2 Pcf11 Pcm1 Pcnp Pdcd10 Phip Piezo1 Pigc Pip4p2 Plekha1 Plekhf2 Plxna3 Polr2b Pphln1 Ppig Ppp1cc Ppp4r3b Ptcd1 Ptrh1 R3hdm1 Rab24 Rad21 Ranbp6
Rassf5 Rbm48 Rcn3 Recql Rictor Ripk3 Rnf123 Rpgr Rps19bp1 Rps6kb1 Rrbp1 Rrp15 Rsbn1l Rsl24d1 Ryk S1pr1 Scamp2 Sco2 Scoc Sec62 Selenoo Sephs1 Serp1 Serpinf2 Shfl
Shkbp1 Slc25a40 Slc25a46 Slc26a6 Slc35a3 Sltm Slx1b Smg1 Snapc2 Snhg11 Snrk Snx6 Sp4 Spin1 Spint2 Ssh3 Stag2 Stk25 Strap Sult1a1 Synj2 Tab1 Taf5l Tagln Taok1
Tapt1 Tbc1d2b Tcea2 Tfpt Tfrc Tmem154 Tmem175 Tmem234 Tmem255b Tnfrsf10b Tomm20 Tra2a Trim26 Triobp Tsen15 Tspyl5 Ttc27 Tubg2 Uba7 Ube2d3 Ube2h Ugcg Upf1 Usp1 Usp33
Usp48 Vamp7 Vbp1 Vps52 Wdr82 Wdsub1 Whr1 Ywhaq Zbtb48 Zcchc7 Zgpat Zxdb Zyg11b

Set: Genes Changed In Vehicle Treated Vs Untreated Friedreich Ataxia Patient Blood Cells GSE30933
Study: GSE30933
